Gene list: progesterone mus musculus gpl4277 gse5783 chdir
Species: Mus musculus
Database: Enrichr library Drug Perturbations from GEO 2014
Study: GSE5783
Set type: genes differentially expressed after treatment with a drug or compound
Resource: http://www.ncbi.nlm.nih.gov/geo/

Up-regulated or higher (98):
Trap1a, Arl1, Csn1s2a, Atf4, Ncan, BC017612, Higd1a, Wfdc18, Arhgap31, Zfp687, 1700028I16Rik, Fosb, Cox10, Kcnk16, Ly6f, Entpd7, Ulk1, Ccl28, Vcp, Rps23, Ift20, Spag9, Sqstm1, Tbkbp1, Ormdl3,
Mtx1, Lhpp, Slc25a3, Htr1a, Or4c3d, Prdm8, Magea4, Ehd3, Amy1, Pdia3, Gga2, Apobec3, St6galnac3, Rpl30, Slc27a2, Dnaja1, Rsph6a, Snd1, Morf4l2, Anxa8, Exosc10, Wbp2, Cst3, Cox6b1, Gcm1,
Amd1, Gpr50, Ajuba, Cyp2f2, Edem3, Nkd2, Kif3b, Pde6g, Ceacam14, Ip6k1, B2m, Crtc2, Acadsb, Six3, Ostc, Fdps, C2cd2l, Tmem258, Gdf9, Kdm5d, Mrps17, Nhp2, Hba-a1, Btn1a1, Man2a1,
Zfp36l1, Fut2b, E2f5, Ccdc97, Cox6a1, Erp44, Rpl3, Arf4, Scrg1, Krtcap2, Dusp23, Arf1, Pclaf, Sgo1, Cops7b, Myg1, Sema4g, Kdelr2, Col22a1, Tpd52, 1700021P04Rik, Pgc, Dele1

Down-regulated or lower (127):
- 1110059G10Rik (RIKEN cDNA 1110059G10 gene)
- 1500002C15Rik (RIKEN cDNA 1500002C15 gene)
- Acy1 (aminoacylase 1)
- Adh1 (alcohol dehydrogenase 1 (class I))
- Akr1c18 (aldo-keto reductase family 1, member C18)
- Ankrd49 (ankyrin repeat domain 49)
- Arpc5l (actin related protein 2/3 complex, subunit 5-like)
- Asgr1 (asialoglycoprotein receptor 1)
- Atp5pf (ATP synthase peripheral stalk subunit F6)
- Atraid (all-trans retinoic acid induced differentiation factor)
- Bcas2 (BCAS2 pre-mRNA processing factor)
- Bcl6b (B cell CLL/lymphoma 6, member B)
- Bmyc (brain expressed myelocytomatosis oncogene)
- Ca6 (carbonic anhydrase 6)
- Calm1 (calmodulin 1)
- Camk2a (calcium/calmodulin-dependent protein kinase II alpha)
- Ccl4 (C-C motif chemokine ligand 4)
- Cct4 (chaperonin containing TCP1 subunit 4)
- Ddx3x (DEAD box helicase 3, X-linked)
- Ddx46 (DEAD box helicase 46)
- Dnajc19 (DnaJ heat shock protein family (Hsp40) member C19)
- Dusp19 (dual specificity phosphatase 19)
- E2f3 (E2F transcription factor 3)
- Eef1a1 (eukaryotic translation elongation factor 1 alpha 1)
- Eef1b2 (eukaryotic translation elongation factor 1 beta 2)
- Elob (elongin B)
- Ephx3 (epoxide hydrolase 3)
- Fam187b (family with sequence similarity 187, member B)
- Fau (FAU ubiquitin like and ribosomal protein S30 fusion)
- Fdx1 (ferredoxin 1)
- Fkbp11 (FK506 binding protein 11)
- Fkbp2 (FK506 binding protein 2)
- Ftl1 (ferritin light polypeptide 1)
- Gja10 (gap junction protein, alpha 10)
- Gpx1 (glutathione peroxidase 1)
- Gstm1 (glutathione S-transferase, mu 1)
- Hspe1 (heat shock protein 1 (chaperonin 10))
- Htr1b (5-hydroxytryptamine (serotonin) receptor 1B)
- Hypk (huntingtin interacting protein K)
- Krt18 (keratin 18)
- Lag3 (lymphocyte-activation gene 3)
- LOC100043718
- Lpo (lactoperoxidase)
- Mup4 (major urinary protein 4)
- Myh14 (myosin, heavy polypeptide 14)
- Natd1 (N-acetyltransferase domain containing 1)
- Ndufa1 (NADH:ubiquinone oxidoreductase subunit A1)
- Ndufa6 (NADH:ubiquinone oxidoreductase subunit A6)
- Ndufb8 (NADH:ubiquinone oxidoreductase subunit B8)
- Nes (nestin)
- Npm1 (nucleophosmin 1)
- Nupr1 (nuclear protein transcription regulator 1)
- Oaz1 (ornithine decarboxylase antizyme 1)
- P4hb (prolyl 4-hydroxylase, beta polypeptide)
- Pabpc1 (poly(A) binding protein, cytoplasmic 1)
- Pf4 (platelet factor 4)
- Phyh (phytanoyl-CoA hydroxylase)
- Pnliprp1 (pancreatic lipase related protein 1)
- Prdx1 (peroxiredoxin 1)
- Psma2 (proteasome subunit alpha 2)
- Psmb1 (proteasome (prosome, macropain) subunit, beta type 1)
- Psmb3 (proteasome (prosome, macropain) subunit, beta type 3)
- Psmb7 (proteasome (prosome, macropain) subunit, beta type 7)
- Rabac1 (Rab acceptor 1 (prenylated))
- Rai2 (retinoic acid induced 2)
- Rassf5 (Ras association (RalGDS/AF-6) domain family member 5)
- Rhpn2 (rhophilin, Rho GTPase binding protein 2)
- Rpl10a (ribosomal protein L10A)
- Rpl11 (ribosomal protein L11)
- Rpl12 (ribosomal protein L12)
- Rpl13 (ribosomal protein L13)
- Rpl13a (ribosomal protein L13A)
- Rpl14 (ribosomal protein L14)
- Rpl15 (ribosomal protein L15)
- Rpl18 (ribosomal protein L18)
- Rpl18a (ribosomal protein L18A)
- Rpl19 (ribosomal protein L19)
- Rpl26 (ribosomal protein L26)
- Rpl27 (ribosomal protein L27)
- Rpl28 (ribosomal protein L28)
- Rpl29 (ribosomal protein L29)
- Rpl35 (ribosomal protein L35)
- Rpl36al (ribosomal protein L36A-like)
- Rpl36a (ribosomal protein L36A)
- Rpl37 (ribosomal protein L37)
- Rpl37a (ribosomal protein L37a)
- Rpl6 (ribosomal protein L6)
- Rpl7 (ribosomal protein L7)
- Rpl7a (ribosomal protein L7A)
- Rpl8 (ribosomal protein L8)
- Rplp2 (ribosomal protein lateral stalk subunit P2)
- Rps10 (ribosomal protein S10)
- Rps13 (ribosomal protein S13)
- Rps17 (ribosomal protein S17)
- Rps2 (ribosomal protein S2)
- Rps26 (ribosomal protein S26)
- Rps27l (ribosomal protein S27-like)
- Rps29 (ribosomal protein S29)
- Rps3 (ribosomal protein S3)
- Rps3a1 (ribosomal protein S3A1)
- Rps4x (ribosomal protein S4, X-linked)
- Rps5 (ribosomal protein S5)
- Rps6 (ribosomal protein S6)
- Rps8 (ribosomal protein S8)
- Rpsa (ribosomal protein SA)
- Sat1 (spermidine/spermine N1-acetyl transferase 1)
- Sec11c (SEC11 homolog C, signal peptidase complex subunit)
- Sec61g (SEC61 translocon subunit gamma)
- SIGLEC5
- Slc40a1 (solute carrier family 40 (iron-regulated transporter), member 1)
- Spcs2 (signal peptidase complex subunit 2 homolog (S. cerevisiae))
- Srp9 (signal recognition particle 9)
- Stt3a (STT3, subunit of the oligosaccharyltransferase complex, homolog A (S. cerevisiae))
- Sval2 (seminal vesicle antigen-like 2)
- Tcf21 (transcription factor 21)
- Tmed3 (transmembrane p24 trafficking protein 3)
- Tmem179b (transmembrane protein 179B)
- Tomm20 (translocase of outer mitochondrial membrane 20)
- Tpt1 (tumor protein, translationally-controlled 1)
- Trappc2l (trafficking protein particle complex 2L)
- Trp53inp1 (transformation related protein 53 inducible nuclear protein 1)
- Uba52 (ubiquitin A-52 residue ribosomal protein fusion product 1)
- Uqcrfs1 (ubiquinol-cytochrome c reductase, Rieske iron-sulfur polypeptide 1)
- Urod (uroporphyrinogen decarboxylase)
- Vgll1 (vestigial like family member 1)
- Ypel5 (yippee like 5)
- Zik1 (zinc finger protein interacting with K protein 1)
